sulfabenzamide
Homo sapiens, Harmonizome dataset LINCS L1000 CMAP Chemical Perturbation Consensus Signatures

Set type: small molecule perturbation
Association: gene-small molecule associations by differential expression of gene following small molecule perturbation
Measurement: gene expression by L1000 assay

Increased expression (2):
TOMM34, GNA11

Decreased expression (2):
- ZMYM2 (zinc finger MYM-type containing 2)
- CDC25B (cell division cycle 25B)
